# BRD-K11219023

Organism: Homo sapiens
Source: Harmonizome dataset LINCS L1000 CMAP Chemical Perturbation Consensus Signatures
Set type: small molecule perturbation
Association: gene-small molecule associations by differential expression of gene following small molecule perturbation
Measurement: gene expression by L1000 assay

Increased expression (64):
- SCGB1D1 (secretoglobin family 1D member 1)
- OR7E14P (olfactory receptor family 7 subfamily E member 14 pseudogene)
- MAPKAPK3 (MAPK activated protein kinase 3)
- DNAH17 (dynein axonemal heavy chain 17)
- RPS4Y1 (ribosomal protein S4 Y-linked 1)
- GALR2 (galanin receptor 2)
- GAN (gigaxonin)
- BAD (BCL2 associated agonist of cell death)
- PIK3CG (phosphatidylinositol-4,5-bisphosphate 3-kinase catalytic subunit gamma)
- ATMIN (ATM interactor)
- MAGEA8 (MAGE family member A8)
- TMEM132A (transmembrane protein 132A)
- CFP (complement factor properdin)
- MAT2A (methionine adenosyltransferase 2A)
- OTUB2 (OTU deubiquitinase, ubiquitin aldehyde binding 2)
- OR7A10 (olfactory receptor family 7 subfamily A member 10)
- GNAI1 (G protein subunit alpha i1)
- SLC4A10 (solute carrier family 4 member 10)
- FOXN3-AS2 (FOXN3 antisense RNA 2)
- EVI5 (ecotropic viral integration site 5)
- UBXN1 (UBX domain protein 1)
- DNAJC4 (DnaJ heat shock protein family (Hsp40) member C4)
- IL22RA1 (interleukin 22 receptor subunit alpha 1)
- FKBP2 (FKBP prolyl isomerase 2)
- CASS4 (Cas scaffold protein family member 4)
- SNX19 (sorting nexin 19)
- NOD2 (nucleotide binding oligomerization domain containing 2)
- CD1D (CD1d molecule)
- NRTN (neurturin)
- SEMA4D (semaphorin 4D)
- RUFY1 (RUN and FYVE domain containing 1)
- NUP62CL (nucleoporin 62 C-terminal like)
- PTK2 (protein tyrosine kinase 2)
- DHX57 (DExH-box helicase 57)
- RAPSN (receptor associated protein of the synapse)
- ASB4 (ankyrin repeat and SOCS box containing 4)
- TBL1X (transducin beta like 1 X-linked)
- VANGL1 (VANGL planar cell polarity protein 1)
- PACRG (parkin coregulated)
- GALNS (galactosamine (N-acetyl)-6-sulfatase)
- CDA (cytidine deaminase)
- CFDP1 (chromatin remodeling protein CFDP1)
- OR2W1 (olfactory receptor family 2 subfamily W member 1)
- SHB (SH2 domain containing adaptor protein B)
- DMRT1 (doublesex and mab-3 related transcription factor 1)
- RIBC2 (RIB43A domain with coiled-coils 2)
- UCP2 (uncoupling protein 2)
- USP3 (ubiquitin specific peptidase 3)
- EXO5 (exonuclease 5)
- TSNAXIP1 (translin associated factor X interacting protein 1)
- CR1 (complement C3b/C4b receptor 1 (Knops blood group))
- PSMF1 (proteasome inhibitor subunit 1)
- CD302 (CD302 molecule)
- KATNB1 (katanin regulatory subunit B1)
- IMMT (inner membrane mitochondrial protein)
- CLTCL1 (clathrin heavy chain like 1)
- TCL6 (T cell leukemia/lymphoma 6)
- FA2H (fatty acid 2-hydroxylase)
- ADGRL1 (adhesion G protein-coupled receptor L1)
- ZNF467 (zinc finger protein 467)
- TEKT2 (tektin 2)
- GFI1 (growth factor independent 1 transcriptional repressor)
- SLC9A8 (solute carrier family 9 member A8)
- RSPH14 (radial spoke head 14 homolog)

Decreased expression (35):
- MRPS2 (mitochondrial ribosomal protein S2)
- GLUD1 (glutamate dehydrogenase 1)
- CHEK1 (checkpoint kinase 1)
- DERA (deoxyribose-phosphate aldolase)
- CNDP2 (carnosine dipeptidase 2)
- CPED1 (cadherin like and PC-esterase domain containing 1)
- NME1 (NME/NM23 nucleoside diphosphate kinase 1)
- CHMP4A (charged multivesicular body protein 4A)
- HPRT1 (hypoxanthine phosphoribosyltransferase 1)
- MIR124-1HG (MIR124-1 host gene)
- MT1X (metallothionein 1X)
- SINHCAF (SIN3-HDAC complex associated factor)
- CAMSAP2 (calmodulin regulated spectrin associated protein family member 2)
- GSTM4 (glutathione S-transferase mu 4)
- AKAP8 (A-kinase anchoring protein 8)
- DYNC1I1 (dynein cytoplasmic 1 intermediate chain 1)
- G3BP1 (G3BP stress granule assembly factor 1)
- MTREX (Mtr4 exosome RNA helicase)
- FCN3 (ficolin 3)
- PHB1 (prohibitin 1)
- MT1E (metallothionein 1E)
- VEGFD (vascular endothelial growth factor D)
- CDH18 (cadherin 18)
- ADH5 (alcohol dehydrogenase 5 (class III), chi polypeptide)
- CXADR (CXADR cell adhesion molecule)
- MS4A12 (membrane spanning 4-domains A12)
- CA4 (carbonic anhydrase 4)
- KIR3DL1 (killer cell immunoglobulin like receptor, three Ig domains and long cytoplasmic tail 1)
- EED (embryonic ectoderm development)
- ATP5MC1 (ATP synthase membrane subunit c locus 1)
- TCF4 (transcription factor 4)
- CISD1 (CDGSH iron sulfur domain 1)
- DNAJA3 (DnaJ heat shock protein family (Hsp40) member A3)
- RAD54B (RAD54 homolog B)
- NSMCE4A (NSE4A component of SMC5/6 complex)
